Set: BRD-K78062244_-666_MCF7_6.0_h_10.0_um
Species: Homo sapiens
Database: Harmonizome dataset LINCS L1000 CMAP Signatures of Differentially Expressed Genes for Small Molecules
Set type: small molecule perturbation
Association: gene-small molecule associations by differential expression of gene following small molecule perturbation
Measurement: gene expression by L1000 assay

Increased expression (46):
1060P11.3, ABCB6, ABHD4, AKR1C1, ALDH3A1, ARHGEF6, CBR3, CHMP1B, CTNNAL1, CXCL8, DDIT3, DKK1, DRC9, DSP, EIF5, EIF5A, ELANE, FOSL1, GCLC, GCLM, GOLGA8A, GPX3, HMOX1, HSPA1A, IL6R,
IRS2, KLF4, KLHL21, LMO4, ME1, NQO1, NQO2, PLAAT3, PLPP3, SERTAD2, SLC2A3, SLC7A1, SMCO4, SORBS2, SPRR3, SRSF6, STC2, STT3A, TCN1, TRIM16, TXNRD1

Decreased expression (37):
ADGRL2, AHNAK2, AQP1, ARPP19, BCHE, BNC2, CCL4, CEACAM1, CRABP2, CSF2RB, DMXL2, EPB41L3, EPN2, FABP7, FHL1, FILIP1L, FLRT2, GBP1, GUCY1A1, H2AC6, HPGD, ID1, IGHM, KCTD12, LGALS1,
LRRC17, ME2, PCK1, PLN, RFTN1, SAMSN1, SDC1, SPINK1, SST, THBS1, TRIL, VCAN
